Gene list: Everolimus_MIA PaCa-2
Species: Homo sapiens
Database: Harmonizome dataset Tahoe Therapeutics Tahoe 100M Perturbation Atlas
Description: Everolimus perturbation in MIA PaCa-2 cell line (Tahoe Therapeutics)
Set type: drug perturbation
Association: gene-drug perturbation associations by differential expression of gene following drug perturbation
Measurement: gene expression by RNA-seq

Increased expression (100):
HSP90AA1 MT2A KMT2E RPS12 MT1E FTH1 RPS8 KTN1 PTP4A2 ANGPTL4 HSP90AB1 BIRC3 RPL12 SPAG9 CAPRIN2 RPL36 WWTR1 TXNIP NFKBIA IGF2BP3 SP100 SEC24A FTL RPS27 KPNB1
AKAP9 EZR HSPD1 GBE1 HILPDA RPL27 PTPN12 ESYT2 LDHA ARHGAP5 B2M RPS19 EIF2AK2 RASSF8 ISG15 STAT1 P4HA1 GNGT1 EIF4G1 HOMER1 DST SQSTM1 ZNF292 PLEKHA4 EIF4G3
TNFRSF6B SLK SPATS2L RPL28 HIVEP3 KMT2C GLS2 RPL36A MBNL1 RPS17 RPLP2 MINDY2 RPL17-C18orf32 SRSF11 PIAS2 NIBAN2 IFITM1 RPL26 JMJD1C ATP1B3 PHLDA1 NPAS2 RPS3 SDCCAG8 IQCJ-SCHIP1
ZNF148 SON RTTN PDIA3 RPL39 RPS7 ACAP2 YEATS2 LOC102724023 SEPTIN2 VEGFC SNX3 SRRM2 PKM RPS25 OGT ANP32B CAMTA1 DDIT4 RPL37 RAD50 PRKRIP1 KDM2A RUNX1 CSNK1A1

Decreased expression (100):
GAPDH TM4SF1 HSPA5 CD44 AHNAK SRGAP1 UBC TMSB10 ACTG1 SLC38A2 TMSB4X APP DLG1 ZMYND8 FLNB EEF2 EIF1 IL1RAPL1 HLA-B TNS3 PABPC1 SCD DOCK11 AGAP1 ZNF217
LOC112694756 SEMA3A PODXL CANX THSD4 IMMP2L RPL35A SMURF2 STK17A EHBP1 SRGN NFAT5 HNRNPA2B1 MAP1LC3B MACF1 P4HB MYH9 RBM39 ASAP1 CADM2 AP2B1 NAV2 LRRC49 S100A10 TTC28
UAP1 MT1X PTMA EIF4A1 RBMX FMNL2 RAI1 SOD2 BCAR3 RPS27A CENPF EMP1 ZDHHC14 TMEM123 SCGB1D1 GSK3B WARS1 PGK1 MYOF SEMA3C PTPRF RAB27B TANC2 IFIT2 HSPA9
EPHA4 SMAD3 ALDH7A1 CFAP299 RPL4 MBNL2 SLC25A36 RIGI FBXO11 PIK3C2A SRSF1 SERPINB9 CFLAR RBM25 NEK10 LMAN1 CTNNA1 DDX5 RASAL2 NPM1 IGF2 KDM3A EFNA5 VIM CFDP1
